KCNJ10
Homo sapiens, Harmonizome dataset LINCS L1000 CMAP CRISPR Knockout Consensus Signatures

potassium channel, inwardly rectifying subfamily J, member 10. This gene encodes a member of the inward rectifier-type potassium channel family, characterized by having a greater tendency to allow potassium to flow into, rather than out of, a cell. The encoded protein may form a heterodimer with another potassium channel protein and may be responsible for the potassium buffering action of glial cells in the brain. Mutations in this gene have been associated with seizure susceptibility of common idiopathic generalized epilepsy syndromes. [provided by RefSeq, Jul 2008] (NCBI Entrez Gene Database, 3766)

Link: https://ncbi.nlm.nih.gov/gene/3766
Set type: gene perturbation
Association: gene-gene associations by differential expression of gene A following perturbation of gene B
Measurement: gene expression by L1000 assay

Increased expression (250):
GNAS HSPB1 TIMP3 S100P TM4SF1 ATF3 TSPAN7 TIMM17B AKR1C3 FHL1 AKR1C2 CCN2 DYNLL1 EMP1 FABP4 ID3 F2RL1 S100A7 GULP1 FN1 AKR1C1 DKK1 HOPX TFPI JAM3
SPRR1B AREG SSBP2 KRT6A CXADR XIC FABP5 TSPAN13 RCAN1 SERPINB5 GPRC5A SGCE FGFBP1 FEZ1 ASS1 PERP CHIC2 KRT14 DEPP1 TNS3 SFN IFI27 HSPA1A TRIM29 MIR22HG
RPS6KA3 NEK7 ADH1B SLPI CRYAB BTG3 MFAP5 NEDD9 PI3 WDR7 BEX4 AKR1B10 YIF1A CD34 ICAM2 HSP90AA1 ELK3 MATN2 KLF10 IGFBP5 SCEL RGS5 KLF4 AGR2 LMO3
SELE PUDP FZD6 GEM CAV1 ERG S100A2 IFI44L MALL THBS4 KLF6 PEG10 SERPINB1 RANBP9 DCN ISG20 ITGA6 NEAT1 H2AC6 TYRP1 CLIC5 KRT5 KRT13 FRZB CCNA2
SPRY1 JMJD6 SPINK2 ITM2A CCNG2 SPARCL1 SCN3A HIGD1A FGFR1 LRRC1 GPX7 MT2A EMP2 PLCB1 ZFAND5 GPC3 MEOX2 CASP10 SMAD3 PLA2G2A GPX3 DCHS1 PDCD10 KRT1 FKBP11
SPRED2 MAFF MET PTTG1IP LAMTOR3 HSD17B2 ADGRG6 PITX3 UBE2E1 SCNN1A AQP3 MAST4 SRPX COLEC12 MGP PMAIP1 SMC1A TENT5A SYT1 GTF2B TGFBR3 LPIN1 MYOT CD59 OLFML3
CRCT1 HACD1 ZBED2 RAB1A GPER1 PRDX4 ADIRF TFPI2 MAGED1 SCRG1 ATP6V1C1 CDK2AP1 TPM4 KDM6A CHMP2B CHAC1 ARHGEF6 CLEC3B MCL1 SERPINB8 ATP5F1C H1-2 CXCL14 SPINK5 TSC22D2
TACSTD2 SMAGP SLC38A2 MFAP4 PLK2 ZFPM2 PCOLCE2 CLCA4 STK24 YES1 OLFML2A S100A14 EIF2S2 FSTL1 PALMD COMMD3 RBMS1 ZBTB10 LYPD3 CLDN4 GNG11 PPP1R15A ARHGEF3 SLC25A46 GNAI1
SERPINB2 TOX UBA1 PIGP MAGEA1 NPTX2 NDUFV2 EIF5 CRY1 APOD IRF1 PLBD1 APOLD1 IFRD1 ZFP36L2 MAL JAM2 HEY1 SRPX2 PLS1 CMAHP TNNC1 MBD2 ORMDL2 TMEM135
ITM2C SELENOT ADAMTS1 JADE3 TJP2 GALNT14 NDUFAF3 SLC6A14 DCLK1 FXYD3 PPP1R3C PPARG PARD3 ADGRF5 DSP CAVIN2 MAGEA3 DHRS2 CNBP MOB4 ZFHX4 SH3BGR ID1 UBE2E3 ACAT1

Decreased expression (250):
ADO, RPS4Y1, LSM5, CHP1, CHI3L1, HLA-DQA1, TFF3, EIF1AY, RNF167, NTS, MYBL1, ZBTB18, SERPINE2, LYN, MS4A1, KDM5D, TMEM158, LGALS1, SLC7A8, RNASE6, RRBP1, TMEM63A, NIBAN1, ZNF395, WFDC2,
TST, DDX3Y, SORD, MAP7, IGFBP2, CA2, BTK, CPA3, WNT5A, HOMER3, HBB, CRYM, TCN1, CPS1, BLNK, APMAP, CHN1, CTBP2, SRD5A1, ACSM3, WT1, MMP9, CCR1, CLC, MICAL2,
PLA2G7, LPCAT1, SLC7A7, MAP3K5, PAX5, CALML4, MS4A3, CELSR1, CISH, SIRPA, PAK1, DEGS1, PLPP2, CYP1B1, ZBTB38, AGT, HP, SLC22A4, IL7R, NUCKS1, SLC6A8, AZU1, DGKZ, RUBCNL, ITGAM,
HLA-DMB, AMACR, GGCT, AQP9, ASRGL1, RESF1, KMO, AK4, GUCY2C, LINC00623, PLA1A, IL17RB, GOLM1, RNASE2, RUNX3, ALDH2, KHK, SRC, TTC38, RTN3, FGR, TNC, PILRB, GJB1, MNDA,
DIO1, NELL2, CD1C, MLPH, ENC1, NETO2, COL4A5, CST7, CSTF2T, TGFBI, ZDHHC11, LIG1, ELANE, GCA, APOBEC3G, HNRNPH1, AGRN, PRTN3, CYP2B6, PPM1H, PRG2, IL7, HS2ST1, STEAP3, ADAM28,
LMNB2, FAIM, CPOX, CCR2, CLASRP, CHST1, KHSRP, PYROXD1, CLEC10A, DEFB1, P4HB, NFE2L3, SLC47A1, RARRES1, IFITM1, GNA11, ITGAX, HOXC6, SLC3A1, TPST2, PRKCSH, CTSH, C4BPA, TP53, PLOD2,
HSD11B1, NBPF10, EHHADH, TM7SF2, MFSD12, GPR183, IRF8, BSG, SLC27A2, HS3ST1, HCRT, CTSS, SLC4A2, RRM1, EXPH5, SLC24A3, GATM, AGPAT5, GSDME, IGSF6, IL10RA, C2CD5, NUP85, COL1A2, SCAMP4,
QDPR, MYB, ACOT7, SHB, PDIA4, ATP8B4, FTH1, IQCE, CYP26A1, SALL1, NKG7, HERC2, PARP8, SUB1, ARID4A, SAMM50, CES1, RBM34, XPNPEP1, BSCL2, TRAPPC3, MMP12, NEFH, LUC7L3, IFT122,
CDK14, SFRP1, ORC1, FCRL2, CNTN1, KIAA0930, CHD8, FHOD3, CDC25B, PSTPIP2, CSF2RB, DEPTOR, MTMR11, TOP2A, ERBB4, MLEC, MPO, SPATA20, HLA-DOB, LY75, ZNF45, DCXR, AKR7A3, NUP210, CCNL2,
FCGR2B, LTF, SEL1L3, RACGAP1, LITAF, CYP2A6, FEM1B, NPC2, SUCLG2, SOX9, CST4, SLC16A1, GREM1, CYP4F3, EXOSC4, NSMF, MYO1F, NACC2, HYOU1, RAB40B, MZF1, IRAG2, OLFM4, HDHD5, RASSF2
